Organism: Homo sapiens
Source: Harmonizome dataset LINCS L1000 CMAP Signatures of Differentially Expressed Genes for Small Molecules
Set type: small molecule perturbation
Association: gene-small molecule associations by differential expression of gene following small molecule perturbation
Measurement: gene expression by L1000 assay

Increased expression (24):
1060P11.3, ARHGAP29, C1orf54, CA2, CAPG, CCND2, CD44, CITED2, CRABP2, FGL2, HLA-DMB, HLA-DQB1, HOPX, IRF8, KCTD12, LST1, MT1E, NR2F2, PSMF1, RAP1GAP2, RGS4, RTN1, SYT1, TRD

Decreased expression (28):
- BHLHE40 (basic helix-loop-helix family member e40)
- BHLHE41 (basic helix-loop-helix family member e41)
- CBLB (Cbl proto-oncogene B)
- CCL2 (C-C motif chemokine ligand 2)
- CFLAR (CASP8 and FADD like apoptosis regulator)
- FKBP14 (FKBP prolyl isomerase 14)
- GALNT10 (polypeptide N-acetylgalactosaminyltransferase 10)
- GUSBP3 (GUSB pseudogene 3)
- IFIT1 (interferon induced protein with tetratricopeptide repeats 1)
- IFITM1 (interferon induced transmembrane protein 1)
- IGFBP3 (insulin like growth factor binding protein 3)
- IGL (immunoglobulin lambda locus)
- IL1R1 (interleukin 1 receptor type 1)
- KLK11 (kallikrein related peptidase 11)
- LAGE3 (L antigen family member 3)
- MX2 (MX dynamin like GTPase 2)
- OGT (O-linked N-acetylglucosamine (GlcNAc) transferase)
- PDGFC (platelet derived growth factor C)
- PLEKHB1 (pleckstrin homology domain containing B1)
- RCAN1 (regulator of calcineurin 1)
- RPS6KA3 (ribosomal protein S6 kinase A3)
- SEMA3C (semaphorin 3C)
- SPAG4 (sperm associated antigen 4)
- STAT3 (signal transducer and activator of transcription 3)
- TFPI2 (tissue factor pathway inhibitor 2)
- TGFBR2 (transforming growth factor beta receptor 2)
- TNC (tenascin C)
- WNT5A (Wnt family member 5A)

Gene set: BRD-K63195589_Tipifarnib-P1_HA1E_24.0_h_10.0_um
